# UTP25

Organism: Homo sapiens
Source: CM4AI KOLF21J CRISPRi Gene Perturbation Atlas, Harmonizome

Up-regulated genes (232):
PORCN, SNX19, RNF114, SPP1, KCNA2, MICALL2, PCDH17, XPNPEP2, CFTR, RAB9B, RBM5, FGF14, AFF4, RHAG, LRP11, NUDT4B, CPO, HHAT, NPIPA9, SPAM1, ACADS, LOC124900192, TNFRSF10D, TMEM81, TMPRSS7,
IL17C, PKP1, LOC122455340, WFS1, PAQR4, ZNF324B, IL11, FNDC11, RBM10, SCT, SLA, RARS1, CACNA1D, CHMP4B, SLC37A4, DNAAF8, TMEM61, RELN, CBLN3, CTSW, RNF128, UBE2QL1, HAPSTR2, POLR3C, GPAT2,
C2orf78, FADS6, GDF15, FAM229A, IFI27, PABPC1L2B, SFRP5, ANKFN1, GDF10, KPNA4, EML4, TCL1A, CELF2, UCMA, ADCY6, KIF5C, ZNF99, IL31RA, WDR55, SH3TC2, F8, LINS1, ARHGDIG, ELL3, TRPM1,
TMEM233, DHX29, GNL3L, SAMD15, USP16, ABHD18, CRYBA4, SERPINE3, DENND2D, SLC35A2, SERPINB8, SERF1B, ARHGEF38, FBLN1, CXCL1, FNDC10, DRC3, MAPKAPK2, C1QTNF1, SCN9A, ZNF441, SMIM1, MSR1, PAH, SPACA6,
DRC1, OR51E1, ZNF746, ARMC9, TUBA3D, GTF3C5, ATP6V1G2, BTNL2, CFD, STAP1, ITGB1BP2, STAT3, OR2A14, DCLK3, NLRP1, CLDN19, ATP23, PROC, MRGPRX3, KCNB1, CDH6, LRATD1, PLA2G4A, LCAT, COL28A1,
NDRG4, ZNF214, SOST, ALDH6A1, COX6C, CDC42BPG, PCDHB3, AZIN2, FAM131C, TTC36, SLC17A7, LRRC75A, SFRP4, CCDC63, FAM186A, TMEM190, LENG9, ILF3, TDRD1, TRPM6, BCL2, SERPINA10, SERPINB3, DYNAP, GIGYF1,
ARMC3, SLC49A3, PLK5, CPB1, RGPD8, KMT2E, SRD5A1, STRC, TRIP6, INHBC, TFEB, SEMA3B, FXYD3, MID2, PLEK2, B3GALT2, ITGB5, CTSO, PRKAA1, LECT2, MAFA, TRPV2, GJD3, CPN1, EBF3,
NOS3, TASOR2, GJC2, NECAB2, RNF217, SLC39A9, C19orf38, LYST, BTLA, RFC5, BMF, COL17A1, MFAP5, GNAZ, MUSTN1, LINGO3, TMED6, IL1A, CSF1, SERPINE1, FAM161B, MYT1L, ST3GAL1, PROKR1, PRDM8,
C1orf116, FANCA, SDSL, SPINK5, KCTD4, TMEM238L, KCTD17, HRC, SLC34A2, FAM133A, GAD1, TLR2, OR6B1, SMNDC1, PPP1R3D, DMRT1, LYVE1, PVALEF, PKLR, TSGA10IP, MIA, ACOT1, AANAT, HPSE, DNAAF4,
MYB, TBC1D28, ANGPT4, PNMA3, MYCBPAP, GRM6, PITHD1
